osteoarthritis DOID-8398 rat GSE8077 sample 943
Rattus norvegicus, Enrichr library Disease Perturbations from GEO

Study: GSE8077
Set type: genes differentially expressed in disease samples or models against controls
Resource: http://www.ncbi.nlm.nih.gov/geo/

Up-regulated or higher (374):
Klkb1, Ncoa7, Itga8, Slco1c1, Ttk, Trpv6, Nnmt, Mrc1, Tnn, Etl4, Nfil3, Tbc1d10c, Stx11, Cacng7, Clec14a, Sele, Mme, Pcsk1, Rab38, Gpm6b, Bsn, Cyp2f4, RT1-CE16, Ifit2, Nr2e3,
Prf1, C11h21orf91, Mmp28, Plk4, Neurod2, Aqp1, Col12a1, Mfap5, Ackr4, Hbegf, Cldn5, Rrad, Mmp12, Olfml1, Ccdc3, Arhgap11a, C13h1orf115, Pbk, Tagln, Slc1a6, Il11, Nts, Serpinf1, Spmip6, Gtse1,
Tfpi2, Spon1, Knstrn, Fcer1g, Clec4a3, Panx3, Cxcr4, Nt5dc2, LOC100911285, Ccr6, C7h12orf75, Rrm2, Kcne4, Fndc1, Crip1, Vom2r31, Tmsb15b2, Bcl2a1, Crispld2, Agtr1a, C1qtnf3, Slc40a1, Inhbb, Abracl, LOC683463,
Ssbp4, Ccnb2, Rin3, Guca2a, Cdh13, Ccdc40, Hey2, Igh-6, Sfrp4, Gucy1b2, Cnih2, Cthrc1, Fbln2, Prss46, Mt3, Coch, Esrra, Anpep, Retreg1, Herc6, Ednrb, Krt25, Catsperz, Depp1, Fam219b,
Tgm2, Col1a1, Medag, Rgs1, C20h22orf15, Tec, Foxs1, Enpp3, Nsg1, Plek2, Pla2g2d, Prm1, Rapgef4, Gucy2e, Gprc5a, RT1-Bb, Acot7, Ahsp, Galnt3, Lgals1, Clec10a, P2ry6, Sbspon, Podn, Ces1c,
Lbp, RT1-Db1, Cd2, C4a, Cd93, Fxyd4, Adcy4, Fcgr2al1, Kpna2, Adamts4, Scn8a, Lpar6, Irf5, Mamdc2, Rasgrf1, Il33, Lilrb4, B3gnt5, A3galt2, Myrf, Apbb1ip, Cd40, Pawr, Ccn5, Mcub,
Mycn, Tnfsf11, Fam25a, Plaur, Tgfa, Cd44, Serping1, Txk, Diras1, Gucy1b1, Mylk3, Ch25h, RT1-Ba, Epc1, Tppp3, Lrrc17, Eng, Emilin1, Bend7, Tnfaip6, Pomc, Gbf1, RGD1309362, Fabp5, Npy1r,
Slc22a4, Tcim, Col5a3, C2, Stk32c, Cbfa2t3, Wnt5b, Klf4, Reep1, Tex15, Ano1, Krt14, Pla2g2c, Rin1, LOC100362543, Zdhhc2, Mmp13, Svs4, Adgrl4, P4ha3, Clec12a, Rfx4, Letm1, Gadd45g, Ctss,
Dsg2, Stk38l, LOC680687, Slit1, Ccl9, C1h19orf33, Rprm, Zdhhc14, Olr1271, Blnk, Ascl2, Cdkn3, Krt7, Cyyr1, RGD1564318, Rgs5, Fat4, Anks1b, Mknk2, Hap1, Ms4a7, Tnmd, Tbccd1, Tmem239, Fmnl2,
Plscr2, Ptgfrn, Prss23, Fbn2, Emcn, F3, Ubqln3, Kiaa1671, Ccl2, LOC100361486, Ackr1, Bik, Nbl1, Bcam, Ppp1r1c, Cd37, Csrp2, Slc28a2, Slc2a9, Inf2, Col14a1, Aspg, Htatip2, Tm6sf1, Gpr15lg,
Kif2c, Cntn1, Mmp19, Tacstd2, Pbx3, Nrxn1, Tmem130, Hoxb7, Tmem229b, C3h20orf144, Col18a1, Sox30, Arhgap22, Pecam1, Reln, Atp6v1g2, Esm1, Acsbg1, Prmt8, Bhmt2, Bmal1, Gask1b, Sars1, Tmem100, Tnc,
Defb24, Tnfrsf12a, Pls1, Myof, Tppp, Abca7, Sytl2, Tmem35b, Rgs4, Gbp4, Lrrc15, Filip1l, Elmod1, Cfc1, Spc25, Thbs4, Rgs2, Gadd45a, Pah, Fgd6, Hcst, Megf6, Podnl1, Ctrb1, Diaph3,
Ifitm3, Igfbp6, Ctsc, Ybx2, Serpina1, Ltbp2, Fsd2, Cpxm2, Prss1, Rnf223, Nos3, Ptpn23, Igf1, Inhba, Bub1b, Myo10, Mab21l3, Gimap5, Postn, Sgcg, Stab1, Nkain3, Upk3bl1, Npas2, Mmd,
Lgals5, Ptpn5, Cbr3, Depdc1, Mepe, Bmp15, Pimreg, Tcn2, Actg2, Tmem35a, Upp1, Pxdn, Ccl7, Casq2, Calb2, Syn3, Prm3, Fcgr2b, Crabp2, LOC366772, Plekho1, Igfbp3, Tek, Kcnn4, Or7d11b-ps1,
Psat1, Timp1, LOC683399, Ptges, Chi3l1, Ackr3, Flna, Akr1b7, Col20a1, Aspn, Cd1d1, Col4a1, Moxd1, Dchs1, Dclk1, Aldh1a3, Ca1, C1s, Cuzd1, Rt1-ec2, RT1-CE15, Gbp2, Ccna2, Chsy1

Down-regulated or lower (226):
Abca2, Pde3a, Por, Herpud1, LOC259245, Dlx5, Acsl6, Pemt, Cth, Zap70, Ptgds, Ass1, Dll3, Stap2, Rasl12, Atp6v1c2, Atf6b, Abhd11-as1, Mc4r, Rdh16, Myoz1, Naaladl1, Rwdd1, Phgr1, Pof1b,
Dhrs7c, Arhgap8, Mup5, Adss1, Myl1, Kctd4, Mybpc2, Fbxo17, Nmu, Nr1d2, Tnnt1, Ccl28, Rnf24, Dhtkd1, Fgf13, Btd, Lingo4, Nenf, Sirt6, Tlcd3b, Mb, Myl11, LOC100359521, Krt36, Bcat2,
Npw, Pou3f1, Epas1, Scgb2a1, Cox8b, Vipr2, Uts2r, Sprr3, Gstt1, Slc38a3, Fgf18, Ly6g6e, Rgs19, Gckr, Pstpip2, Dgat2, Ntsr1, Tmprss2, Dguok, Pfkfb4, Zscan25, Insm2, Gjb2, Hrh2, LOC103693493,
Crygd, Rtn1, Gas2l3, Nrtn, Rbm44, Id4, Cacng1, C16h10orf71, Ninj2, Cacna1e, Serhl2, Myoc, Ephx1, Neurl2, Pou2af3, Tmem139, H2ac25, Fstl4, Ntn5, Mslnl, Csap1, Sema4b, Adh4, Arxes1, Wnt10a,
LOC683751, Ckmt2, Myot, RT1-A2, Fkbp1b, Gspt2, Rpusd1, Ckm, Ccn1, Rimklb, Trmo, Tst, Fbln1, Ripply1, Gcm1, Gdf1, Myom2, Dbp, Nr1d1, Gsta4, Scn1a, Hbe2, Chd7, Synj2, Tcap,
Chchd10, Pkp3, Prl, Ap5s1, Npr3, Sema3a, Myl3, Hspb1, Barx1, Slc35f2, Mars2, Egr1, Zpbp, Cpa1, Ldlrap1, Camk4, Tram2, Acta1, Sh3gl3, Slc39a5, Ramp3, Acr, Cox6a2, Gsr, Phlda2,
Dnai1, Gfi1b, Clcn2, Mybpc1, Styxl1, Cnmd, Hs3st1, Lao1, Atp1b4, Eps8l1, Tef, Trpc5, Tpm1, Larp4-ps1, Tmt1a, Igfbp1, Lrrn2, Actn3, Cdk2ap2, Tnnc2, Cst11, Atp2a1, HIST1H1D, Ush1c, Serpina12,
Adgrb1, Naglt1, Plk5, Selenbp1, Umod, LOC100125377, Adhfe1, Epn1, Cadps2, Them7, Map2k6, Helt, Mutyh, Pgam2, Myh4, Per2, Sry, Tmem255b, Stpg1, Amy2a3, Cryaa, Prp15, Myom1, Myh2, Ppp1r3a,
RT1-N1, Mlf1, Kyat3, Rhoxf4g, Chn2, Crx, Vwc2, Pvalb, Rnf32, Per1, LOC680643, Bsnd, Cmya5, Smcp, Cryga, Tpm2, Prl2b1, Clba1, Bcar1, Ndrg2, Coxfa4l2, LOC100912219, Galr2, Msmp, Gjb6,
LOC367597
